Set: CPC006 DV90 6H-dg-041-40.0
Species: Homo sapiens
Database: Enrichr library LINCS L1000 Chem Pert
Set type: genes differentially expressed after treatment with a drug or compound
Resource: https://clue.io/

Up-regulated or higher (83):
ACO2, ACSBG1, ADAMTS7, ADGRE5, ADH5, AFF1, AGK, AGR2, ALOX5AP, AMDHD2, AMPD1, ANKRD12, ANXA2P1, ANXA2P2, ARHGAP25, ARPC2, ASAP2, ASS1, ATP2B1, ATP2C1, ATP5F1D, ATP5PO, BAHCC1, BCAT2, BIRC5,
BLTP1, BMP15, CA14, CACNG4, CACNG5, CALM1, CASKIN2, CAV2, CCL25, CD81, CDK6, CHD7, CLN3, CNOT6, COCH, CRIPT, CYLD, CYP4B1, DCAF11, DEFB1, DKFZP434A062, DKK3, DLEC1, EAF2, EDEM3,
EP300, ESR1, FBXL12, FBXO21, FBXO9, GMDS, GOLGA1, HTR5A, HUNK, ICA1, ITGA8, JPT2, KAT8, KIF18B, KLHL26, LETM1, MAP3K7, MFSD1, NOP14-AS1, NPAS2, P2RY2, PLEKHH3, RAB11B, RAC2, RBCK1,
SLC27A3, TAF6, TBL1Y, TCERG1, TCF3, UTP14A, ZNF148, ZNF862

Down-regulated or lower (49):
- CD320 (CD320 molecule)
- ZXDC (ZXD family zinc finger C)
- C2 (complement C2)
- EPB41L1 (erythrocyte membrane protein band 4.1 like 1)
- SGF29 (SAGA complex associated factor 29)
- ANK2 (ankyrin 2)
- FBN1 (fibrillin 1)
- NCK2 (NCK adaptor protein 2)
- SPRED2 (sprouty related EVH1 domain containing 2)
- ANO1 (anoctamin 1)
- ARL6IP4 (ARF like GTPase 6 interacting protein 4)
- FTSJ1 (FtsJ RNA 2'-O-methyltransferase 1)
- ESD (esterase D)
- CLCNKB (chloride voltage-gated channel Kb)
- ABI2 (abl interactor 2)
- GNL3L (G protein nucleolar 3 like)
- AGL (amylo-alpha-1,6-glucosidase and 4-alpha-glucanotransferase)
- ANO2 (anoctamin 2)
- ATAT1 (alpha tubulin acetyltransferase 1)
- NGRN (neugrin, neurite outgrowth associated)
- BBS4 (Bardet-Biedl syndrome 4)
- EDNRA (endothelin receptor type A)
- AICDA (activation induced cytidine deaminase)
- ZWILCH (zwilch kinetochore protein)
- IFNA2 (interferon alpha 2)
- NQO2 (N-ribosyldihydronicotinamide:quinone dehydrogenase 2)
- CDKN1B (cyclin dependent kinase inhibitor 1B)
- ATF7IP (activating transcription factor 7 interacting protein)
- ATXN7L1 (ataxin 7 like 1)
- ADAMTS2 (ADAM metallopeptidase with thrombospondin type 1 motif 2)
- LMX1B (LIM homeobox transcription factor 1 beta)
- MACF1 (microtubule actin crosslinking factor 1)
- AIMP2 (aminoacyl tRNA synthetase complex interacting multifunctional protein 2)
- RAB21 (RAB21, member RAS oncogene family)
- GPAA1 (glycosylphosphatidylinositol anchor attachment 1)
- FGFR2 (fibroblast growth factor receptor 2)
- KCNJ12 (potassium inwardly rectifying channel subfamily J member 12)
- IFNA14 (interferon alpha 14)
- COPB2 (coat protein complex I subunit beta 2)
- OR2W1 (olfactory receptor family 2 subfamily W member 1)
- ARHGAP12 (Rho GTPase activating protein 12)
- HNRNPUL2 (heterogeneous nuclear ribonucleoprotein U like 2)
- EHD1 (EH domain containing 1)
- GIT2 (GIT ArfGAP 2)
- ELAC2 (elaC ribonuclease Z 2)
- ATP8B2 (ATPase phospholipid transporting 8B2)
- INSL6 (insulin like 6)
- CLEC16A (C-type lectin domain containing 16A)
- EDDM3A (epididymal protein 3A)
